# BARX1

Organism: Homo sapiens
Source: CM4AI KOLF21J CRISPRi Gene Perturbation Atlas, Harmonizome

Up-regulated genes (240):
ABCC12, ABLIM1, ADAM7, AGAP5, AKR1C2, ALDH3A1, ANKRD22, AREG, ASCL2, ASMTL, ATP8B2, BCL11A, BCL2A1, BLNK, BTG4, C11orf24, C1orf141, C20orf96, C2CD4A, CACNG2, CALHM1, CALHM3, CAPN14, CARD14, CASP4,
CATIP, CATSPERH, CCDC42, CCN3, CCN5, CD177, CD244, CD300LG, CEBPZ, CES5A, CHI3L2, CHRDL2, CIMAP1B, CLEC6A, COMP, CPA2, CPNE4, CPO, CRX, CT55, CTNNA1, CWH43, CXCL2, CXorf58, CYP4F8,
DEFB135, DIPK2B, DLX4, DMRT2, DNAJC17, DNAJC22, DRD4, DRP2, EDA, EFHD2, EPOP, EPSTI1, ERAP2, ERCC5, FAM177B, FAM209A, FAM90A26, FBXL4, FCER1A, FCER2, FGL2, FRMD7, FUT6, GAGE12J, GALP,
GBX1, GCOM1, GDF9, GLI4, GNA15, GNAS, GNLY, GNRH2, GOLGA6A, GOLGA7B, GOLGA8N, GPR142, GPR17, GRIA2, GRIK4, GSDMC, H2AC25, H4C14, HAPLN2, HAUS8, HK3, HLA-F, HNRNPA1L3, HRG, HTR3C,
IFIT1B, IFITM5, IL22RA1, IL23R, IMPA1, ITGA11, ITGB5, ITGBL1, ITIH2, KCNA6, KCNK7, KIAA1210, KLF13, KNG1, KRTAP2-3, KRTAP5-9, LEFTY1, LGALS4, LMNTD1, LOC124906010, LPAR1, LRRD1, LRRK2, LVRN, LY6G6C,
LYVE1, LYZL4, MAPKAPK5, MEIKIN, MEP1A, MLN, MMP20, MTNR1B, MX2, MYEF2, MYF6, MYMK, MYO7B, MYOM3, MYRFL, MZB1, NANOGNB, NDUFS3, NEUROD2, NFILZ, NLRP10, NPIPB9, NPY2R, NPY5R, NRCAM,
NRN1L, OASL, ODAD4, OPRL1, OR10A6, OR13A1, OR56A5, OR5A1, OR5P3, OR9Q1, ORM1, PABPN1L, PAX5, PCDHA3, PCDHB6, PCDHGA4, PCP2, PDE1B, PES1, PHLDA2, PITX3, PLA2G2A, POLG, POTEE, PRDM13,
PRSS55, PSAPL1, PSCA, RBBP8, RFPL2, RGPD6, RHAG, RHOD, RIPK4, RNASE6, RNASEH1, ROPN1L, SACM1L, SCGN, SCRT2, SEPTIN14, SERPINE1, SIGLECL1, SLC35E4, SLC35F3, SLC38A3, SLC40A1, SOSTDC1, SPATA31H1, SPINK14,
SPINK9, SPMAP2L, SPMIP3, SSTR1, ST6GALNAC1, STEAP4, STMND1, STOML2, STOML3, TAS2R5, TERB1, TFCP2L1, TIGIT, TMEM132C, TMEM145, TMEM235, TMEM273, TMEM45B, TNF, TNFSF14, TNFSF9, TPBGL, TPPP2, TREM2, TRPV5,
TTC16, UBE2U, UCP1, VWA5B2, WEE2, WFDC5, XKR3, ZAR1L, ZBTB7B, ZFP28, ZNF343, ZNF445, ZNF503, ZNF512B, ZNF664
